Organism: Homo sapiens
Source: Harmonizome dataset LINCS L1000 CMAP Signatures of Differentially Expressed Genes for Small Molecules
Set type: small molecule perturbation
Association: gene-small molecule associations by differential expression of gene following small molecule perturbation
Measurement: gene expression by L1000 assay

Increased expression (101):
1060P11.3, ABCA1, ADD3, ALDH5A1, ANPEP, AOX1, ATP13A3, BID, CAPG, CCL20, CCL5, CCN2, CELF2, CEP350, CEP70, CES2, COL1A2, COL4A5, CSRP2, CTSB, CTSV, CYBRD1, DEPTOR, DLX2, DST,
EGR1, EPHA3, ERBB4, FAM8A1, FHL1, FKBP5, FNDC3B, FOXC1, FRY, GADD45B, GATM, GNAI1, GOLIM4, GPC3, GPX3, GRB14, HMGN4, IFITM1, IFRD2, IGFBP2, IGFBP3, IGFBP7, IL2RG, IQCK, IRS1,
ITM2A, JUN, KCTD12, KLF9, LAMP3, LOX, LRRC17, LTF, MAOA, MARCHF6, MATN2, MCL1, MGP, MT1F, MXI1, NQO2, NR4A2, OSMR, PAM, PAX8, PDK4, PIK3R1, PLAT, PLOD2, PTGS1,
PTPRD, RBP1, RCBTB2, RETREG1, ROBO1, SFRP1, SLC26A2, SMC1A, SPARC, SRPRA, STC1, TGFA, THBS4, TIMP3, TNC, TNNT1, TSPAN1, TTC3, TXNIP, WFDC2, WWTR1, XIST, ZBTB18, ZIC1, ZNF91,
ZSCAN18

Decreased expression (106):
- ACTB (actin beta)
- ADO (2-aminoethanethiol dioxygenase)
- ALCAM (activated leukocyte cell adhesion molecule)
- AMIGO2 (adhesion molecule with Ig like domain 2)
- AQP3 (aquaporin 3 (Gill blood group))
- ARL4C (ARF like GTPase 4C)
- ARNT2 (aryl hydrocarbon receptor nuclear translocator 2)
- ATP1B1 (ATPase Na+/K+ transporting subunit beta 1)
- B4GALT5 (beta-1,4-galactosyltransferase 5)
- CASC3 (CASC3 exon junction complex subunit)
- CCND1 (cyclin D1)
- CD24 (CD24 molecule)
- CDC20 (cell division cycle 20)
- CDC25B (cell division cycle 25B)
- CDC42 (cell division cycle 42)
- CDK1 (cyclin dependent kinase 1)
- CEBPB (CCAAT enhancer binding protein beta)
- CEP15 (centrosomal protein 15)
- CKS1B (CDC28 protein kinase regulatory subunit 1B)
- CLU (clusterin)
- CSE1L (chromosome segregation 1 like)
- CSTF1 (cleavage stimulation factor subunit 1)
- DCK (deoxycytidine kinase)
- DDX3Y (DEAD-box helicase 3 Y-linked)
- DHCR24 (24-dehydrocholesterol reductase)
- DNAJB1 (DnaJ heat shock protein family (Hsp40) member B1)
- EEF1A2 (eukaryotic translation elongation factor 1 alpha 2)
- EIF1AY (eukaryotic translation initiation factor 1A Y-linked)
- EIF4A1 (eukaryotic translation initiation factor 4A1)
- ELOVL1 (ELOVL fatty acid elongase 1)
- ENO1 (enolase 1)
- EXT1 (exostosin glycosyltransferase 1)
- FASN (fatty acid synthase)
- FGFR2 (fibroblast growth factor receptor 2)
- GID8 (GID complex subunit 8 homolog)
- H2AZ1 (H2A.Z variant histone 1)
- HSD17B2 (hydroxysteroid 17-beta dehydrogenase 2)
- HSP90AA1 (heat shock protein 90 alpha family class A member 1)
- HSP90AB1 (heat shock protein 90 alpha family class B member 1)
- HSPA1A (heat shock protein family A (Hsp70) member 1A)
- HSPA8 (heat shock protein family A (Hsp70) member 8)
- ILF2 (interleukin enhancer binding factor 2)
- INHBB (inhibin subunit beta B)
- JCHAIN (joining chain of multimeric IgA and IgM)
- JPT1 (Jupiter microtubule associated homolog 1)
- KDELR2 (KDEL endoplasmic reticulum protein retention receptor 2)
- KDM5D (lysine demethylase 5D)
- KPNA2 (karyopherin subunit alpha 2)
- KRT14 (keratin 14)
- KRT19 (keratin 19)
- KRT23 (keratin 23)
- KRT7 (keratin 7)
- MAGEA3 (MAGE family member A3)
- MARCKS (myristoylated alanine rich protein kinase C substrate)
- MED24 (mediator complex subunit 24)
- MELK (maternal embryonic leucine zipper kinase)
- MLPH (melanophilin)
- MMP11 (matrix metallopeptidase 11)
- MTHFD2 (methylenetetrahydrofolate dehydrogenase (NADP+ dependent) 2, methenyltetrahydrofolate cyclohydrolase)
- NET1 (neuroepithelial cell transforming 1)
- NPY1R (neuropeptide Y receptor Y1)
- OPN3 (opsin 3)
- PBX1 (PBX homeobox 1)
- PCNA (proliferating cell nuclear antigen)
- PFDN4 (prefoldin subunit 4)
- PIK3C2B (phosphatidylinositol-4-phosphate 3-kinase catalytic subunit type 2 beta)
- PON2 (paraoxonase 2)
- PSAP (prosaposin)
- PSMA7 (proteasome 20S subunit alpha 7)
- PSMB4 (proteasome 20S subunit beta 4)
- PSMD3 (proteasome 26S subunit, non-ATPase 3)
- RAB11FIP1 (RAB11 family interacting protein 1)
- RAE1 (ribonucleic acid export 1)
- RIN2 (Ras and Rab interactor 2)
- RNPS1 (RNA binding protein with serine rich domain 1)
- RPL27A (ribosomal protein L27a)
- RPL38 (ribosomal protein L38)
- RPN2 (ribophorin II)
- RRBP1 (ribosome binding protein 1)
- RRM2 (ribonucleotide reductase regulatory subunit M2)
- SCAND1 (SCAN domain containing 1)
- SCGB2A2 (secretoglobin family 2A member 2)
- SDC1 (syndecan 1)
- SHC1 (SHC adaptor protein 1)
- SLC12A2 (solute carrier family 12 member 2)
- SLC2A1 (solute carrier family 2 member 1)
- SLC7A5 (solute carrier family 7 member 5)
- SLPI (secretory leukocyte peptidase inhibitor)
- SNRPB (small nuclear ribonucleoprotein polypeptides B and B1)
- SNRPE (small nuclear ribonucleoprotein polypeptide E)
- STAU1 (staufen double-stranded RNA binding protein 1)
- TAGLN2 (transgelin 2)
- TBL1XR1 (TBL1X/Y related 1)
- TFAP2C (transcription factor AP-2 gamma)
- TOP2A (DNA topoisomerase II alpha)
- TSPAN13 (tetraspanin 13)
- TXLNA (taxilin alpha)
- TXNRD1 (thioredoxin reductase 1)
- TYMS (thymidylate synthetase)
- UBE2I (ubiquitin conjugating enzyme E2 I)
- UBE3C (ubiquitin protein ligase E3C)
- VAPB (VAMP associated protein B and C)
- XBP1 (X-box binding protein 1)
- YBX3 (Y-box binding protein 3)
- YWHAB (tyrosine 3-monooxygenase/tryptophan 5-monooxygenase activation protein beta)
- ZNF217 (zinc finger protein 217)

Gene list: BRD-K79090631_CGP-60474_SKBR3_24_h_1.11_um
